Organism: Mus musculus (genes given as human orthologs)
Source: Harmonizome dataset GEO Signatures of Differentially Expressed Genes for Gene Perturbations
Set type: gene perturbation
Association: gene-gene associations by differential expression of gene A following perturbation of gene B
Measurement: gene expression by microarray

Increased expression (239):
ABCC5, ABCC8, ABCD2, ABLIM3, ACAT1, ADCY1, AFAP1, AGPAT5, ALDH1A2, ALDH3A1, AMN, ANAPC2, ANXA7, APLF, ARHGEF19, ARL2, ARSG, ARVCF, ASGR1, ASPA, ATG4C, ATOSA, ATP6V0A4, B3GNT9, BET1L,
BLTP2, BOK, BTBD8, C1QTNF4, C1R, CAMP, CARTPT, CASP1, CD34, CD6, CDC25A, CEBPZ, CHAC1, CIRBP, CNEP1R1, COPG2, CORO6, CORT, CPT1A, CRACR2B, CREG2, CRHBP, CRTAM, CSNK1D, CSNK1G1,
CXCR5, CYB561D2, CYBB, CYP39A1, CYTH4, DCTN4, DDIT4L, DEAF1, DHX16, DLK1, DOK3, DTX1, DXO, EDA2R, EGFL6, EIF1AX, ELAPOR2, ELMO2, ENPP3, ERICH6, ESF1, FABP3, FAM20C, FBXO32, FETUB,
FKRP, FNDC5, FRZB, FXYD3, GALC, GARIN2, GASK1B, GLTP, GLUD1, GOLM2, GPR37, GRIN2A, GTF2F1, HECW2, HENMT1, HJV, HOXD3, HS3ST1, HSD11B1, HSPB3, HTR1F, IFIT2, IGSF6, INSIG1, INTS6L,
ISOC1, ITGB1BP2, KAZALD1, KCNH5, KCNK12, KCTD1, KDM4D, KIF13A, KLF6, KLHL40, KRT12, KRT222, LGI2, LIX1, LMBR1L, LYRM4, MAFB, MAN1C1, MANSC1, MAPK11, MAU2, MCF2, MEGF10, MIER1, MIX23,
MNAT1, MOG, MREG, MTHFD2, MYH3, MYH7B, MYO16, NAA16, NANOG, NDUFC2, NELL2, NEU2, NHLRC3, NKX2-2, NPC1L1, NRK, NTMT2, NTN5, OPALIN, OR2S2, OR5D16, OSTF1, OXCT1, P3H4, PAM,
PCK1, PCYOX1L, PDLIM2, PISD, PLCD3, PLEKHO1, PLLP, PNMA3, POLR2K, PPP1R14A, PPP1R15B, PSPC1, RAB11B, RABGEF1, RARRES1, RASSF3, RBMX, RGS6, RHOG, RIMS4, RIN2, RPH3A, RPL18, RPP25, RSKR,
RSPO1, RTCB, RTL6, RUNDC3B, RUSC1, S1PR5, SAMM50, SCAPER, SCN1A, SCN9A, SELENOO, SIKE1, SLC17A6, SLC22A4, SLC25A35, SLC7A3, SLC7A5, SLC8A2, SNTB2, SOBP, SPAG1, SPATA31F1, SPATS1, STBD1, STXBP5,
SYCP3, SYTL2, SYTL4, TAF15, TCEANC, TEKT5, TFRC, TIMM9, TLCD5, TLE2, TM2D1, TMEM120A, TMEM132D, TMEM140, TMEM232, TMEM234, TPD52L2, TRPC4AP, TSACC, TSPAN4, TTC39B, TULP4, UBA1, UBE2E1, UBE3A,
UNC45B, UPF2, VSIG10, VWA5B2, WHAMM, YIF1A, ZBTB17, ZER1, ZMAT4, ZMYM4, ZNF653, ZNF846, ZNF879, ZSCAN26

Decreased expression (232):
ATP6V0E2, OTUB2, CDHR1, DRAM1, BLNK, CDKN1A, TIMP1, ABCA3, ARC, PLA2G4A, ODAD1, TUBB2B, LRG1, KCNE2, TUBG2, HSPB1, CAPSL, TOM1L1, ADRA2A, GRP, STOML3, BDNF, EGR3, TMEM213, PRLR,
AARS2, HTR2C, PANK2, DPAGT1, HIGD1A, RNF2, WNT2, CCNJ, TTC27, PCDH8, PDS5A, MATN2, CHST14, IL10RB, SERPINA9, MOXD1, NFXL1, ANKRD45, ELOA, WFDC2, FAM228A, HOXD12, PRSS23, SECISBP2, NTS,
NTRK1, AIFM1, FOXD4, MEI4, AMBRA1, SPATS2, EIF3G, RLN1, ABHD17C, ASTE1, CHORDC1, EGR2, SNAP47, NT5C1B, WDTC1, SLC4A5, TM9SF2, COXFA4L2, PDGFD, HOMER1, DYDC1, PGAP1, SULF1, ETNPPL, FOLR1,
RRP36, IPO11, DIS3L2, HSPBAP1, MYNN, TEC, FASTKD1, RPAP2, P4HA1, CDH9, EPHB3, WDFY1, F5, ZC2HC1B, TTR, MANF, WHRN, PDE7B, RASD1, EPPK1, CTTNBP2, ADAM32, AQP1, SCG2, PLA2G5,
ZNF773, SLC2A10, HES1, ZNHIT1, SLC26A7, SLC38A10, OTX2, CCR6, ENC1, SHISA2, REC8, IL12RB2, WWP1, PGM1, METAP1D, DRC2, SERPINB11, CD37, SH2B3, ZNF414, SAC3D1, DYNLL1, ZNF726, ZDHHC21, ATP1B3,
HSPB8, INSYN2B, AUH, GEMIN6, WNT3, PLA2G1B, KRT18, LFNG, POPDC3, PENK, STEAP1, CHST2, PCDHB1, PDE10A, FAABTP, CLIC6, ZNF189, SLC35B4, DYRK3, SMG6, WDR64, SMPD1, BPIFB1, CFAP221, CDC45,
SRFBP1, ZNF691, ZDBF2, CMA1, MACROH2A2, KCNJ13, IER3, EQTN, TRHR, IMMP1L, CALML4, KL, CIB2, ADCYAP1, SOSTDC1, MTMR9, SLC6A13, GNL3L, GPR6, CEMIP2, RSPO3, SYCE1, KCND2, IGF2R, NCAPD3,
VAT1L, GPR88, LRRC40, GAPVD1, RND3, SF3B4, HSF1, REM2, NPTX2, WDR6, ZSCAN21, GFM1, CHRNA9, CLDN2, POU1F1, GABRA2, SGSM1, TMEM161A, SGSM3, SGK1, STK32C, PCID2, HSPH1, RNF41, GABARAPL2,
GABARAPL1, NTRK2, POLL, TBL2, APLP2, KCNA5, GTF2A1, RXRG, CRLF2, DOC2B, NMBR, SERINC2, RAB11FIP4, CCDC180, DNAJC9, MAB21L2, DMKN, DRD2, GRID2IP, HSPA5, KLHDC1, SDF2L1, PRSS12, PRIM2, MED17,
PCSK1, TUBA8, PEX3, SLC25A24, DSTYK, PPP1R42, KLF10

Gene list: APLP2_KO_GDS4414_371_mouse_prefrontal cortex
Study: GDS4414
Link: http://www.ncbi.nlm.nih.gov/geo/query/acc.cgi?acc=GDS4414
